Gene list: rosiglitazone-5230
Species: Homo sapiens
Database: Harmonizome dataset CMAP Signatures of Differentially Expressed Genes for Small Molecules
Set type: small molecule perturbation
Association: gene-small molecule associations by differential expression of gene following small molecule perturbation
Measurement: gene expression by microarray

Increased expression (99):
- ABI2 (abl interactor 2)
- ACOT11 (acyl-CoA thioesterase 11)
- ACTC1 (actin alpha cardiac muscle 1)
- AFAP1 (actin filament associated protein 1)
- AGGF1 (angiogenic factor with G-patch and FHA domains 1)
- AMT (aminomethyltransferase)
- APBB2 (amyloid beta precursor protein binding family B member 2)
- APC (APC regulator of Wnt signaling pathway)
- ARVCF (ARVCF delta catenin family member)
- ASPH (aspartate beta-hydroxylase)
- ATP2A3 (ATPase sarcoplasmic/endoplasmic reticulum Ca2+ transporting 3)
- BIK (BCL2 interacting killer)
- BORCS6 (BLOC-1 related complex subunit 6)
- BTF3P11 (basic transcription factor 3 pseudogene 11)
- C5AR2 (complement C5a receptor 2)
- CALCR (calcitonin receptor)
- CALML5 (calmodulin like 5)
- CAPN10 (calpain 10)
- CASP1 (caspase 1)
- CASP2 (caspase 2)
- CCL27 (C-C motif chemokine ligand 27)
- CCNT2 (cyclin T2)
- CCPG1 (cell cycle progression 1)
- CD1A (CD1a molecule)
- CD52 (CD52 molecule)
- CDKN1C (cyclin dependent kinase inhibitor 1C)
- CHRNA2 (cholinergic receptor nicotinic alpha 2 subunit)
- CTRL (chymotrypsin like)
- CYP2A6 (cytochrome P450 family 2 subfamily A member 6)
- DNAI4 (dynein axonemal intermediate chain 4)
- DNAJB12 (DnaJ heat shock protein family (Hsp40) member B12)
- DOK1 (docking protein 1)
- DPYS (dihydropyrimidinase)
- DSTYK (dual serine/threonine and tyrosine protein kinase)
- EFNA3 (ephrin A3)
- EPHA3 (EPH receptor A3)
- EPM2A (EPM2A glucan phosphatase, laforin)
- EPS8L3 (EPS8 signaling adaptor L3)
- FAM169A (family with sequence similarity 169 member A)
- FBXO4 (F-box protein 4)
- FHL1 (four and a half LIM domains 1)
- FLJ11710
- G3BP1 (G3BP stress granule assembly factor 1)
- GCNT1 (glucosaminyl (N-acetyl) transferase 1)
- GK3 (glycerol kinase 3)
- GPR137 (G protein-coupled receptor 137)
- HAP1 (huntingtin associated protein 1)
- HSF1 (heat shock transcription factor 1)
- IFI6 (interferon alpha inducible protein 6)
- ITM2C (integral membrane protein 2C)
- KCNK5 (potassium two pore domain channel subfamily K member 5)
- KCNN2 (potassium calcium-activated channel subfamily N member 2)
- KDM4C (lysine demethylase 4C)
- KLHL25 (kelch like family member 25)
- LINC00597 (long independently transcribed non-coding RNA 597)
- MCOLN1 (mucolipin TRP cation channel 1)
- MED9 (mediator complex subunit 9)
- MRPL44 (mitochondrial ribosomal protein L44)
- MUC5B (mucin 5B, oligomeric mucus/gel-forming)
- NBL1 (NBL1, DAN family BMP antagonist)
- NDUFS8 (NADH:ubiquinone oxidoreductase core subunit S8)
- NEDD4L (NEDD4 like E3 ubiquitin protein ligase)
- NME5 (NME/NM23 family member 5)
- NMT1 (N-myristoyltransferase 1)
- PARD3 (par-3 family cell polarity regulator)
- PLCD1 (phospholipase C delta 1)
- PLEKHO2 (pleckstrin homology domain containing O2)
- POLL (DNA polymerase lambda)
- R3HDM1 (R3H domain containing 1)
- RNASE2 (ribonuclease A family member 2)
- RPL14 (ribosomal protein L14)
- SDC3 (syndecan 3)
- SERPINF1 (serpin family F member 1)
- SETD1B (SET domain containing 1B, histone lysine methyltransferase)
- SFI1 (SFI1 centrin binding protein)
- SH3GL3 (SH3 domain containing GRB2 like 3, endophilin A3)
- SLC17A7 (solute carrier family 17 member 7)
- SLC24A1 (solute carrier family 24 member 1)
- SLC48A1 (solute carrier family 48 member 1)
- SNX13 (sorting nexin 13)
- SPON2 (spondin 2)
- SPRY1 (sprouty RTK signaling antagonist 1)
- SPTLC3 (serine palmitoyltransferase long chain base subunit 3)
- STARD3 (StAR related lipid transfer domain containing 3)
- SYNGR1 (synaptogyrin 1)
- TIGD6 (tigger transposable element derived 6)
- TLE4 (TLE family member 4, transcriptional corepressor)
- TMT1A (thiol methyltransferase 1A)
- TRAFD1 (TRAF-type zinc finger domain containing 1)
- TSPAN1 (tetraspanin 1)
- TYRP1 (tyrosinase related protein 1)
- ULK2 (unc-51 like autophagy activating kinase 2)
- WDR48 (WD repeat domain 48)
- WDR62 (WD repeat domain 62)
- WDR76 (WD repeat domain 76)
- ZFP64 (ZFP64 zinc finger protein)
- ZNF16 (zinc finger protein 16)
- ZNF573 (zinc finger protein 573)
- ZNF862 (zinc finger protein 862)

Decreased expression (98):
- ACTL8 (actin like 8)
- ALKBH4 (alkB homolog 4, lysine demethylase)
- ALS2CL (ALS2 C-terminal like)
- ARHGEF10L (Rho guanine nucleotide exchange factor 10 like)
- ARHGEF26 (Rho guanine nucleotide exchange factor 26)
- ARPIN (actin related protein 2/3 complex inhibitor)
- ATP8B2 (ATPase phospholipid transporting 8B2)
- BATF (basic leucine zipper ATF-like transcription factor)
- BMP15 (bone morphogenetic protein 15)
- C14orf93 (chromosome 14 open reading frame 93)
- C1orf35 (chromosome 1 open reading frame 35)
- CCDC88C (coiled-coil and HOOK domain protein 88C)
- CCDC9 (coiled-coil domain containing 9)
- CEP97 (centrosomal protein 97)
- CFD (complement factor D)
- CHML (CHM like Rab escort protein)
- CLCN6 (Cl-/H+ antiporter 6)
- CLEC16A (C-type lectin domain containing 16A)
- CLSTN2 (calsyntenin 2)
- CORO1A (coronin 1A)
- COX6A2 (cytochrome c oxidase subunit 6A2)
- CRELD1 (CRELD disulfide isomerase 1)
- DFFB (DNA fragmentation factor subunit beta)
- DUSP2 (dual specificity phosphatase 2)
- DVL1 (dishevelled segment polarity protein 1)
- DZANK1 (double zinc ribbon and ankyrin repeat domains 1)
- ECHDC2 (enoyl-CoA hydratase domain containing 2)
- EPB41L5 (erythrocyte membrane protein band 4.1 like 5)
- EPHX2 (epoxide hydrolase 2)
- FBXO31 (F-box protein 31)
- FLCN (folliculin)
- FRS2 (fibroblast growth factor receptor substrate 2)
- GLRA1 (glycine receptor alpha 1)
- GLS2 (glutaminase 2)
- GNA14 (G protein subunit alpha 14)
- GPR19 (G protein-coupled receptor 19)
- GSTT4 (glutathione S-transferase theta 4)
- H3C2 (H3 clustered histone 2)
- HPS6 (HPS6 biogenesis of lysosomal organelles complex 2 subunit 3)
- HSPA1L (heat shock protein family A (Hsp70) member 1 like)
- IFIT1 (interferon induced protein with tetratricopeptide repeats 1)
- ITGA3 (integrin subunit alpha 3)
- KANSL1L (KAT8 regulatory NSL complex subunit 1 like)
- KCNN4 (potassium calcium-activated channel subfamily N member 4)
- KLHL36 (kelch like family member 36)
- KREMEN2 (kringle containing transmembrane protein 2)
- LARP6 (La ribonucleoprotein 6, translational regulator)
- LIME1 (Lck interacting transmembrane adaptor 1)
- LRP5L (LDL receptor related protein 5 like (pseudogene))
- LZTS3 (leucine zipper tumor suppressor family member 3)
- MAPKBP1 (mitogen-activated protein kinase binding protein 1)
- MCOLN3 (mucolipin TRP cation channel 3)
- MDM4 (MDM4 regulator of p53)
- MMP3 (matrix metallopeptidase 3)
- MTNAP1 (mitochondrial nucleoid associated protein 1)
- MXD3 (MAX dimerization protein 3)
- NOCT (nocturnin)
- NPIPB3 (nuclear pore complex interacting protein family member B3)
- OPA3 (outer mitochondrial membrane lipid metabolism regulator OPA3)
- OR2F1 (olfactory receptor family 2 subfamily F member 1)
- PDE6B (phosphodiesterase 6B)
- PHEX (phosphate regulating endopeptidase X-linked)
- PLEKHB1 (pleckstrin homology domain containing B1)
- PODNL1 (podocan like 1)
- PRELID3A (PRELI domain containing 3A)
- PRKAB2 (protein kinase AMP-activated non-catalytic subunit beta 2)
- PRPH (peripherin)
- R3HCC1L (R3H domain and coiled-coil containing 1 like)
- RAB36 (RAB36, member RAS oncogene family)
- RAB3A (RAB3A, member RAS oncogene family)
- RAD54L2 (RAD54 like 2)
- RAI14 (retinoic acid induced 14)
- RCN1 (reticulocalbin 1)
- RIN1 (Ras and Rab interactor 1)
- S100A7 (S100 calcium binding protein A7)
- SENP7 (SUMO specific peptidase 7)
- SKI (SKI proto-oncogene)
- SLC12A9 (solute carrier family 12 member 9)
- SLC22A14 (solute carrier family 22 member 14)
- SLC22A4 (solute carrier family 22 member 4)
- SLC29A3 (solute carrier family 29 member 3)
- SLC47A1 (solute carrier family 47 member 1)
- SLIT2 (slit guidance ligand 2)
- SNAI2 (snail family transcriptional repressor 2)
- STAG3 (STAG3 cohesin complex component)
- STBD1 (starch binding domain 1)
- STON1 (stonin 1)
- STRA6 (signaling receptor and transporter of retinol STRA6)
- TAB1 (TGF-beta activated kinase 1 (MAP3K7) binding protein 1)
- TCTA (T cell leukemia translocation altered)
- TIMM22 (translocase of inner mitochondrial membrane 22)
- TMEM212 (transmembrane protein 212)
- TRAIP (TRAF interacting protein)
- TRMT2A (tRNA methyltransferase 2A)
- ZNF136 (zinc finger protein 136)
- ZNF304 (zinc finger protein 304)
- ZNF446 (zinc finger protein 446)
- ZNF747 (zinc finger protein 747)
